Organism: Homo sapiens
Source: Harmonizome dataset LINCS L1000 CMAP CRISPR Knockout Consensus Signatures
Set type: gene perturbation
Association: gene-gene associations by differential expression of gene A following perturbation of gene B
Measurement: gene expression by L1000 assay

Increased expression (249):
SIRT3, ADI1, CHP1, JCHAIN, RGCC, S100A10, EZR, HSD11B2, CHI3L1, EMP1, MAL, CEACAM7, CEACAM5, CHST2, IKBKE, EPHB2, CD9, TUBB2A, CLCA1, ID3, MUC2, SERPINA1, ARG2, FN1, UCHL1,
SCGB1A1, RHOB, SPINK4, LPAR6, PIGR, LRRN3, SUPV3L1, RCBTB2, KRT15, PI3, P3H2, CYP1A1, FGFBP1, ADM, LCN2, EDN1, ADORA2B, UFD1, FOXG1, PCK1, KRT5, SPRR1A, PLK1, ABHD4, FAM171A1,
CD177, SPRR2B, DSTN, FGFR3, PTPRN2, ZG16, COG2, ZNF395, AQP3, TRIB2, BLTP2, FEZ1, RAB11FIP1, TPSAB1, KRT6B, DUOX2, IFT57, GJA1, DCK, NCK1, BAMBI, CA12, CA2, STAP2, ASNS,
PEG10, IVNS1ABP, CEMIP, FXYD2, ERAL1, CEACAM6, NOX1, TFDP2, ARHGDIB, MZB1, PGGHG, PKP1, GPA33, GOLT1B, RELB, CD52, NEBL, KRT16, TOX, SEC14L1, LSM1, NQO1, SPRR3, HPRT1, LMO3,
SLC6A3, UXT, SLC25A46, LGALS3, FABP1, MDK, NDFIP1, STYXL1, COCH, ATP10B, EYA2, SATB2, MIR22HG, NEDD9, NXPE4, CCNA2, MRPL19, CTSV, ACOT13, BTG3, CD74, ZNF185, CHKB, MRPS33, AFP,
TRIM29, BIK, SMAGP, SPRR1B, SLC26A3, SNCAIP, CEP70, NDUFAF4, CLCA4, AOC1, ALDH3A2, TP53I3, BHMT, CXCL14, MT1E, LYPLA1, ATF3, LEF1, DMAC2L, CRNN, FOLR1, NDRG1, POLE2, NDUFA6, SPINK5,
POU2AF1, RBM3, RPA3, DAD1, AKR1C2, RETREG1, CIT, BEST2, PCK2, CIAO3, HEY1, IFITM3, POLR2D, VIPR1, ASH2L, MRPL40, BPGM, CHMP6, MSMO1, H2BC5, CAAP1, IL17RB, CCN2, HOXB2, DHDDS,
GRB7, CA4, GGH, DEFA6, S100A2, MS4A12, BCAT1, PTPN7, TNFSF10, ADSL, SERPINB1, CYCS, ALDH2, CNN3, CCNB1IP1, ASS1, MB, PLPBP, REG1B, VSNL1, ABI2, LYRM4, SELENBP1, ISYNA1, OSTF1,
MALL, CD55, TUBB2B, CDC45, CCNE2, SPAG5, GOT1, TUBB3, KLK11, PDE4A, TRPV2, SLC47A1, DEFB4A, ANXA2P2, CRABP1, ACAA2, IFITM1, PRKCA, STC2, ERAP2, PXMP4, ZDHHC4, PER1, LRP4, KLK10,
ATP6V1D, REEP5, ERLIN2, CHPT1, SULT1B1, DDX10, CDK5, DCT, PLEKHM1, MTX2, CALML3, STK24, S100A12, SMYD2, MAT2B, C1QBP, WEE1, BBOX1, CDX1, PSMD13, GCAT, TCTN2, ITGAE, NUTF2

Decreased expression (250):
NFKBIE MFAP5 PBX1 PDGFRL SCGB2A2 DCN APOD PLXNC1 GAS1 BCHE SRPX SORBS1 EEF1A2 MBL2 CXCL12 SCUBE2 ESR1 PEG3 TSPYL5 SCGB1D2 IGF1 GATA6 TGFBR3 GOLGA8A PDE10A
CXCL9 CFD TENT5A REEP1 COL15A1 PLN ANXA10 PROM1 CFH IRS1 LUM CEL KCND3 DIPK1A SLC39A6 MXRA5 AMIGO2 CCL8 CXCL11 HERC5 PIP ZFPM2 MMP7 SFRP1 DES
SLC43A3 MYRF WT1 CCL19 MAP7 PTGIS DPT TPM2 SMARCA2 TOX3 INSR SRC OLFM1 AZGP1 SFRP4 PDLIM3 ASPN CLGN BMI1 ALDH1A1 TBC1D9 DST GALNT7 ENPP1 MS4A4A
MS4A6A SEMA3C DNAJC12 PLEK CD163 GRB14 DCLK1 FABP4 ME1 ELK3 CILP KCNE4 C1QB NCAM1 PDLIM5 C7 PDZK1 STK10 DMXL2 P2RY14 THBS2 FYCO1 PLOD2 HS3ST1 EPYC
COL10A1 TMEM47 G0S2 TESC CACNA1D CXCL5 INTS6 OSR2 RUNX3 CHSY1 CHGB SACS COL4A6 OXTR TCN1 SETBP1 F13A1 NUSAP1 LY6E KLHL41 COL3A1 TNNI2 TMPRSS4 DAPK1 QPCT
RARRES1 CYBA SYNM CPVL DNAJB4 ZCCHC24 RASSF2 HOMER1 CA3 ADGRG6 ENO3 MNDA NKX2-2 EREG ADGRG2 MORC4 KRT23 ADO TMEM45A TNS3 CSDE1 IL15 IRS2 S100P COL14A1
ABCB1 SYNE1 PDZRN3 ACKR1 DSE SCG5 SOX11 MYH2 ADAMTS5 NNMT HGF CDK17 MYOT KRT19 GRIA2 SPART PDGFRA FAM169A SSPN MATN2 MYH1 PLA1A EDNRA COL11A1 SLC24A3
ZNF267 TFEC SPARCL1 HOXC6 RECK CCL15 NFASC SLC30A1 TXNIP FBLN5 ZEB2 TNFAIP6 SLC22A3 OGN COL4A5 KRT7 PPP1R1A ANO1 CDCP1 ECM2 LIMCH1 ACTA1 DPYSL3 PFN2 SAMD4A
PLAAT1 KLHL23 XPO7 HHEX RAMP1 SMPX P4HA1 RHOBTB1 UGDH PLSCR4 B4GALT5 FBXO21 LAMA2 TNFAIP3 OSMR CLEC2B PCSK5 CALD1 GPRASP1 CAND2 PMP22 GCH1 MFAP3L PDE4DIP TFF1
CYP39A1 ALCAM MYBPC2 CXCL10 KLF10 SORL1 RBPJ DNM3 TBC1D4 IL33 BHLHE41 CRISPLD2 VCAN ZCCHC14 B4GALT4 WASF1 CHRDL1 TCF12 SLC38A4 CTSK PLCL2 DKK2 IFI44L AOX1 CHTOP

Gene list: PATL2
PAT1 homolog 2 (NCBI Entrez Gene Database, 197135)
Link: https://ncbi.nlm.nih.gov/gene/197135
